# Darolutamide_NCI-H661

Organism: Homo sapiens
Source: Harmonizome dataset Tahoe Therapeutics Tahoe 100M Perturbation Atlas
Set type: drug perturbation
Association: gene-drug perturbation associations by differential expression of gene following drug perturbation
Measurement: gene expression by RNA-seq

Darolutamide perturbation in NCI-H661 cell line (Tahoe Therapeutics)

Increased expression (100):
PABPC1, VIM, HSP90AB1, TOP2A, HSP90AA1, HSPD1, POTEF, PTMA, ARL6IP1, NUCKS1, NFKBIA, RAD21, ADAM9, YWHAE, TMSB4X, ITGB1, PCBP2, DSCAM, PFN1, ANXA2, CALR, LDHA, CAVIN1, EEF2, THBS1,
CENPF, POLR2B, PICALM, TSC22D2, ERO1A, NPM1, ERRFI1, CCN2, ZC3H15, CANX, HNRNPU, NAP1L1, PGK1, SFRP4, XPO1, NUSAP1, PPP1R12A, TAF1D, HP1BP3, PRAG1, ASAP1, SF3B1, TPM3, YWHAB, ENO1,
SPAG9, BCLAF1, DST, HNRNPA3, ABCF1, KIF5B, SERINC1, SMC4, YWHAZ, PTP4A2, BTAF1, SRP54, KDM3A, CCT5, PRRC2C, BAZ1A, HNRNPH3, MDN1, SERINC3, TOP1, CSNK1G3, PUM1, KIF1C, SRRM1, LAMP2,
VAPA, SF3B2, VDAC1, MORF4L1, DNAJC5, SNX6, CAP1, EEF1A1, ARHGAP11A, SON, TPX2, SMARCC1, HNRNPH1, MTF2, FN1, TCP1, NAMPT, DKC1, TPR, NOP58, HNRNPA2B1, RPS12, APLP2, ABCA1, CTNNB1

Decreased expression (100):
CADM2, ERBB4, IMMP2L, CDH6, PCLO, TENM3, CTNNA2, COL11A1, CDH10, HCN1, HS3ST5, FOXP2, LRRC4C, NCAM2, ROBO1, CTNNA3, ZFAND3, RBMS3, ADGRV1, HSPA5, PARD3B, BACH2, PCDH9, PHIP, RAD51B,
SLIT2, ZNF292, GULP1, RALGAPA1, METAP2, ZC3H12B, UACA, ADGRL2, PRTG, ARHGAP15, GPC3, MDK, HMCN1, MBD5, SEMA3A, CSMD3, TOX, RERE, USH2A, TRPS1, PBX3, TRIM2, GREB1L, EXOC4, RBM20,
CUX1, PRELID2, H1-0, NHSL1, ANK2, PDE4D, DNAH14, SORBS2, SMYD3, ADGRL3, NPAS3, PDGFC, JMJD1C, MAP4, TCF12, FNDC3B, RPS16, ZNF385D, PPDPF, HDAC9, RPL35A, RASAL2, ZBTB20, CCDC102B, SHROOM3,
WDPCP, TBL1X, LRRN3, RPL34, CDH19, SP3, MACROD2, SOX5, MED12L, ZNF217, EPHA5, MEIS2, LHFPL6, ANKRD12, IGF1R, GALNTL6, RFX7, RPL19, IRAK1BP1, IARS1, LIN28B, RPS8, TTC28, ABI2, PGPEP1L
